Set: CRCGN010_HEPG2_24H:O11
Species: Homo sapiens
Database: Harmonizome dataset Carcinogenome Chemical Perturbation Carcinogenicity Signatures
Description: 1-phenylazo-2-naphthol 2.5 um perturbation at 24 h in HEPG2 (Carcinogenome)
Set type: small molecule perturbation
Association: gene-small molecule perturbation associations by differential expression of gene following small molecule perturbation
Measurement: gene expression by L1000 assay

Increased expression (79):
TXNRD1, HMOX1, ABHD4, ABCB6, AMDHD2, RAP1GAP, UGDH, SQSTM1, VAT1, ZFP36, KEAP1, MVP, CCNF, SQOR, ABCC5, SOCS2, ADRB2, CBR1, MEF2C, HSPA1A, ALAS1, GPATCH8, RPS6KA1, PTPN1, ANO10,
BLMH, HERC6, MYLK, SFTPB, E2F2, DIPK1A, CEBPD, P4HTM, FOSL1, ATP11B, MYC, HLA-DMA, SRC, MINDY1, EPN2, PRR15L, OSGIN1, ABCC2, PER3, ATG3, STAP2, SLC25A46, NDUFB4, GCLM, SLC75A1,
CRYZ, TALDO1, SMIM40, PEX11A, STIMATE, EPHX1, NANOS3, ABHD6, CCL2, CYP4F11, CDC25B, RAB23, LPGAT1, LCN2, PRKCD, KLHL21, TACC2, SPDEF, CYTH1, NR1D2, BAAT, GSR, SHC2, GSTA4, LOC122526780,
PTPN6, KCNG2, ATXN1, ALDH3A2

Decreased expression (67):
- CCNB2 (cyclin B2)
- ZNF586 (zinc finger protein 586)
- PLEKHJ1 (pleckstrin homology domain containing J1)
- AURKB (aurora kinase B)
- RFC2 (replication factor C subunit 2)
- ADI1 (acireductone dioxygenase 1)
- PSRC1 (proline and serine rich coiled-coil 1)
- MELK (maternal embryonic leucine zipper kinase)
- CDC20 (cell division cycle 20)
- IARS2 (isoleucyl-tRNA synthetase 2, mitochondrial)
- CDK1 (cyclin dependent kinase 1)
- PPP2R3C (protein phosphatase 2 regulatory subunit B''gamma)
- HMGA2 (high mobility group AT-hook 2)
- ISOC1 (isochorismatase domain containing 1)
- TARBP1 (tRNA guanosine 2 -O-methyltransferase TARBP1)
- TUBB6 (tubulin beta 6 class V)
- ZMIZ1 (zinc finger MIZ-type containing 1)
- PRPF4 (pre-mRNA splicing tri-snRNP complex factor PRPF4)
- TOP2A (DNA topoisomerase II alpha)
- SLC35F2 (solute carrier family 35 member F2)
- BUB1B (BUB1 mitotic checkpoint serine/threonine kinase B)
- PTPRK (protein tyrosine phosphatase receptor type K)
- MYBL2 (MYB proto-oncogene like 2)
- DNM1L (dynamin 1L)
- LDHD (lactate dehydrogenase D)
- THAP11 (THAP domain containing 11)
- UBE2C (ubiquitin conjugating enzyme E2 C)
- PDZD2 (PDZ domain containing 2)
- HAT1 (histone acetyltransferase 1)
- PPOX (protoporphyrinogen oxidase)
- PBK (PDZ binding kinase)
- KIF14 (kinesin family member 14)
- ST6GALNAC2 (ST6 N-acetylgalactosaminide alpha-2,6-sialyltransferase 2)
- CCNA2 (cyclin A2)
- POLR1A (RNA polymerase I subunit A)
- FDFT1 (farnesyl-diphosphate farnesyltransferase 1)
- HYOU1 (hypoxia up-regulated 1)
- PCK2 (phosphoenolpyruvate carboxykinase 2, mitochondrial)
- TCTN1 (tectonic family member 1)
- ERBB2 (erb-b2 receptor tyrosine kinase 2)
- HMGCR (3-hydroxy-3-methylglutaryl-CoA reductase)
- PECR (peroxisomal trans-2-enoyl-CoA reductase)
- BIRC5 (baculoviral IAP repeat containing 5)
- SOAT2 (sterol O-acyltransferase 2)
- PLK1 (polo like kinase 1)
- HMGCS1 (3-hydroxy-3-methylglutaryl-CoA synthase 1)
- NRIP1 (nuclear receptor interacting protein 1)
- FGFR4 (fibroblast growth factor receptor 4)
- MAD2L1 (mitotic arrest deficient 2 like 1)
- NCAPD2 (non-SMC condensin I complex subunit D2)
- KIF11 (kinesin family member 11)
- DEF8 (differentially expressed in FDCP 8 homolog)
- CHMP4B (charged multivesicular body protein 4B)
- SUV39H1 (SUV39H1 histone lysine methyltransferase)
- OXCT1 (3-oxoacid CoA-transferase 1)
- FBXO5 (F-box protein 5)
- NUP85 (nucleoporin 85)
- RAD51AP1 (RAD51 associated protein 1)
- ASF1B (anti-silencing function 1B histone chaperone)
- STIL (STIL centriolar assembly protein)
- E2F8 (E2F transcription factor 8)
- DNMT1 (DNA methyltransferase 1)
- NDC80 (NDC80 kinetochore complex component)
- ASPM (assembly factor for spindle microtubules)
- C5 (complement C5)
- TGIF2 (TGFB induced factor homeobox 2)
- SLC7A5 (solute carrier family 7 member 5)
